Organism: Homo sapiens
Source: DSigDB
Evidence: expression signature from Connectivity Map microarrays

Up in MCF7 cells (4):
CYP1A1, PICALM, RYK, TMED2

Down in PC3 cells (2):
TMPO, EIF5A

Up in PC3 cells (3):
- CYP1A1 (cytochrome P450 family 1 subfamily A member 1)
- CYP1B1 (cytochrome P450 family 1 subfamily B member 1)
- SLC16A3 (solute carrier family 16 member 3)

Compound: PF-00539745-00
